Set: 1 uM 5-Aza-CdR GSE15200 mcf7:498
Species: Homo sapiens
Database: Enrichr library MCF7 Perturbations from GEO
Study: GSE15200
Set type: genes differentially expressed in MCF7 cells after a perturbation
Resource: http://www.ncbi.nlm.nih.gov/geo/

Up-regulated or higher (349):
ACKR3, ACTG2, ADIPOR2, ADIRF, AIMP2, AMZ2, AP2M1, APOD, APRT, ARCN1, ARL6IP1, ASS1, ATF5, ATP5F1A, ATP5MG, ATP6AP2, ATP6V1D, ATP6V1E1, ATP6V1G1, ATXN7L3B, AVPI1, B2M, BAG3, BAMBI, BASP1,
BOLA2B, BOLA3, BRI3, BSCL2, BTG1, BUD23, BZW2, C19orf33, C1QBP, C9orf78, CALML5, CAMLG, CAPNS1, CCN5, CD24, CD81, CDC37, CDK7, CDKN1A, CETN2, CHURC1, CLDN7, CNBP, CNDP2, CNPY2,
COMMD3, COPB1, COX16, COX6C, COX7C, CREG1, CRIP1, CSRP1, CSTB, CTSL, CYB5R1, DAD1, DARS1, DAZAP2, DCAF4, DCXR, DDIT4, DDR1, DDX18, DDX5, DNAJA1, DUSP1, EAPP, ECH1, EEF2,
EFHD1, EFR3A, EIF3D, EIF3G, EIF3H, EIF3I, EIF3M, EIF4A2, EIF4B, EMC3, ETFA, FAM174B, FBXO21, FDXR, FLOT1, FLVCR2, FOS, FOXA1, FSCN1, FTL, G3BP1, G6PD, GABARAPL2, GAGE12J, GAGE2B,
GAGE6, GDF15, GINM1, GLTP, GMFB, GNS, GPD1L, GPER1, GPX4, GUCD1, GUSB, H19, H2AB1, H2AC18, H2AC20, H2BC21, H2BC5, H4C8, HACD1, HENMT1, HEXB, HGS, HIGD1A, HNRNPA0, HNRNPC,
HNRNPR, HSPA9, HSPB8, IARS2, ID3, IER3, IFI27, IFI30, IMPDH2, INA, IRF9, IRX2, ISG15, ISG20, ITGB5, JUND, JUP, KLF2, KRT13, KRT17, KRT81, KYNU, LAGE3, LAMTOR4, LAPTM4B,
LDHA, LGALS3, LGALS3BP, LITAF, LMTK3, LSM5, LXN, LY6E, MAP4K2, MAPK13, MAPK1IP1L, MAPRE1, MARCKSL1, MBTPS1, MDK, MMADHC, MRPL33, MSRB1, MX1, MXD4, MYL12A, NAA20, NAA38, NCBP2, NCCRP1,
NCOA4, NDUFAB1, NDUFB11, NDUFB2, NEU1, NFKBIA, NHP2, NIBAN2, NIFK, NINJ1, NMB, NME1, NOL7, NOP10, NQO1, ODC1, OSTC, PCED1B, PCNP, PDCD6, PDHA1, PDLIM1, PGD, PGK1, PHF11,
PIEZO1, PLA2G10, PNP, POLR1D, POLR2G, PPA1, PPCS, PPP1R15A, PRDX3, PROM2, PRSS23, PSMA3, PSMA7, PSMB1, PSMB10, PSMB4, PSMC2, PSMC5, PSMD7, PSME2, PTRH2, RAB10, RALB, RARS1, RASD1,
RBM22, RCN2, RDX, RGS16, RHBDD2, RHPN2, RNF114, RNF149, RNF7, RNFT1, ROMO1, RPL13, RPL13A, RPL13AP6, RPL15, RPL19, RPL26, RPL27, RPL30, RPL35A, RPL36, RPL39, RPL4, RPL5, RPL6,
RPS12, RPS13, RPS14, RPS15A, RPS17, RPS24, RPS27L, RPS4X, RPS5, RPS6, RPS8, RPS9, RSL1D1, RXYLT1, S100A16, S100A6, S100P, SACK1H, SALL4, SARAF, SAT1, SCARB2, SCCPDH, SCNN1A, SDC4,
SDHB, SEC61G, SERPINA5, SERTAD1, SF3B4, SF3B6, SGPP1, SH3BGRL, SLC11A2, SLC12A9, SLC35B1, SLC44A2, SLC5A6, SLC66A3, SLC6A14, SLC75A1, SLC7A5, SNAR-A1, SNRPG, SOD1, SPANXA2, SPANXC, SPCS1, SPINT2, SPTSSA,
SSB, SSBP1, SSR1, SSR4, STAT1, STOM, STOML2, SUPT16H, TACO1, TAX1BP3, TBX2, TENT5A, TFF1, TGFBI, TH, THAP12, THOC7, TIMP1, TINF2, TMCO1, TMED9, TMEM147, TMEM179B, TMEM205, TMEM230,
TMEM59, TNFRSF1A, TP53INP1, TPT1, TRIM37, TRIP6, TUBA3E, TUBB3, TUBB4B, TUFT1, TXN, TXNIP, UBA52, UBXN4, UQCRFS1, USP3, UTP4, VAMP8, VGF, ZDHHC7, ZFAND2A, ZFYVE21, ZNF296, ZYX

Down-regulated or lower (251):
ERH, H2AJ, KRT8, PTBP1, CYC1, CDC20, CERS6, TST, DHCR7, PRR15L, YBX2, MRFAP1, IGFBP4, LSM3, STRA13, NEDD8, SRSF2, UGDH, LMNB2, PIP4K2A, ELF1, TMEM258, DNM1P46, EIF4A1, TIMELESS,
RHOBTB3, RPL3, VEZF1, YY1, TNNT1, AGR3, SHISA2, AARS1, FAF2, EVL, MRPL9, RPS29, POLR2H, BMP7, TUBA1C, ELAPOR1, DNAJC28, SIL1, CDK2AP1, RUSF1, PPP1R14B, JARID2, MYH10, LPCAT1, MRPL37,
HNRNPH1, YWHAQ, CENPB, PFN1, GTPBP6, FKBP4, ELP2, MRPL51, NDUFS3, ISOC1, ITPR3, ATP5F1B, RPS11, DYNC1H1, TAF15, NDUFS6, MRGBP, FBP1, JMJD8, TECR, POLE, SERF2, NPY1R, MLPH, MUCL1,
ATIC, PABPC1, ESR1, NHERF1, YBX3, TFDP1, PPP2CA, SMARCA4, COX4I1, CCND1, TUBB, DNAJC9, EEF1A1, PRICKLE4, SLC25A5, STC2, LDLR, RPL13AP3, PSMC3, DNMT1, EBP, CTSD, GATA3, CHLSN, SEPHS2,
PRC1, RABGAP1, LAMA5, STARD7, CCNB2, MRPL41, TUBA1A, CDT1, GLA, LINC01291, S100A10, CFL1, RERG, AHNAK, CA2, ATP5MC2, PPP4C, AGO2, COX8A, SULF2, DDX39A, NCOA3, HNRNPD, SLC39A6, FLOT2,
TMSB10, PBX3, STARD10, RAB8A, DGUOK, COX6B1, MAPK3, MT2A, ENO1, TRRAP, AIF1L, ATP5ME, PHLDA1, UQCRHL, RPS25, PHGDH, MUC1, HCFC1, DNAJB11, PPP6C, SND1, BCYRN1, GINS2, XRCC5, ZNF486,
OAZ1, TNPO2, SRSF1, TBL1X, GMDS, TUBA1B, EIF5A, ALDOA, TFF3, NUP62, SERPINA3, CENPN, LMBR1, DYNLT2B, RPLP2, H4C14, GP1BB, TMA7, ANXA5, ATF4, CXXC5, STMN3, CALCR, NDUFB8, POLD2,
EIF3E, SF3B2, CELSR2, MGP, IGFBP5, PRPF8, XBP1, AP2S1, HS3ST3A1, LINC00938, MAT2A, H2AZ1, EEF1A2, AGR2, FAU, NOP53, CYP1B1, WDR83OS, KRT19, GFRA1, SAE1, TMEM106C, HNRNPA3, MGMT, SCD,
HNRNPA2B1, SNRPF, TBCA, RPL10, TUG1, RPL8, UHRF1, MT1A, SIVA1, RAMP3, CUEDC1, UBE2M, BUB3, H3-5, C6orf62, ATP5F1E, PUF60, NUCKS1, SYTL4, UBC, TOB1, RPS19, RPS16, SARS1, GATAD2A,
CMC2, TRMT112, PCNT, RPL12, HSPB1, DNAJC8, SMIM14, SSU72, HNRNPAB, PRMT1, TSPAN13, TCEAL4, HMGN1, UBB, MYB, MIF, NDUFS8, ACTG1, COX7A2, ULK1, CDK4, H4C3, RAB31, IGSF1, IL18,
RAB11A
